# 28d AZP

Organism: Rattus norvegicus
Source: Enrichr library TG GATES 2020
Set type: genes differentially expressed in rat or human cells and tissues after a compound
Resource: https://toxico.nibiohn.go.jp/english/

Genes (348):
Abcg2, Abi3bp, Ablim3, Acat2, Dap, Acer2, Acox2, Acsf2, Acsm3, Adgrg2, Adgrv1, Agpat3, Aig1, Akap12, Akr1d1, Albfm1, Aldh1a1, Aldh1b1, Aldh2, Alox15, Ankmy2, Ankrd37, Anxa4, Ap1s2, Apoa4,
Apon, App, Arhgap24, Arl16, Ascc3, Asf1a, Asns, Atf7ip, Avpi1, B2m, Bbs5, BCL2A1A, Bcor, Bet1l, Bmf, Bst2, Ca2, Cabcoco1, Ccdc125, Ccl21, Ccng2, Ccno, Ccser2, Cd37, Cdc42ep4,
Cela1, Cfd, Chic1, Chpt1, Cish, Cklf, Cldn10, Cldn3, Cmya5, Col1a2, Comtd1, Copz2, Coq10a, Coq10b, Coro1a, Coro2a, Cr1l, Crot, Cryab, Crybg2, Cryz, Csad, Cst3, Cxcl1, Cxcl12,
Cyp17a1, Cyp1a1, Cyp2d4, Cyp3a9, Cyp4v3, Cystm1, Dact2, Ddx60, Decr1, Dhx36, Dmgdh, Dnajb9, Dpy19l4, Dtwd2, Duoxa1, Dusp5, Dusp6, Edem1, Eepd1, Egr1, Lbp, Eif2s3, Elp4, Enc1, Enox2,
Epb41l1, Epcam, Ephx1, Fads2, Fam151b, Fbxl17l1, Fer1l5, Fgf1, Fgl2, Fhit, Fkbp5, Flywch2, Fmo1, Fmo5, Fn3k, Frg1, Gadd45a, Gcnt2, Gcsam, Gfra1, Gja3, GM13377, Got1, Gpt, Gpx7,
Gramd4, Gstk1, Gstm3, Gstt3, Gucy1b2, Hdhd3, Hes1, Hnrnpa2b1, Hnrnpa3, Hnrnpd, Hnrnpdl, Homer1, Hspa4l, Hspb1, Htatip2, Id2, Ier2, Ier5, Ifi44l, Ifit3, Ifnar1, Il17ra, Il1a, Il1b, Il1r1,
Il33, Il6r, Insig2, Ipmk, Irf1, Irf7, Irf9, IRGM1, Irs1, Irs2, Irx1, Ivd, Kcnj15, Klf2, Klf3, Kmo, L3hypdh, L3mbtl3, Lgsn, Lmnb1, LOC100366216, LOC102550606, LOC102554026, LOC102554630, LOC134484068,
Lox, Lpxn, Lum, Ly6e, Lynx1, Lyst, Marcks, Meis1, Mgam, Mgst2, Mmd2, Mpdz, Mpzl2, Mrps33, Mthfr, Mup4l1, Mx1, Myc, Myo7b, N4bp2l1, Ndc1, Ndufaf1, Nek1, Nfil3, Ngdn,
Nipal2, Nrep, NUDT10, Nupr1, Nutf2, Ogt, Olfml1, Osgin2, Papss2, Pcbp3, Pcdh18, Pcp4l1, Pde7a, Pdk4, Pfkfb1, Pggt1b, Pla2g12a, Plaat3, Pm20d2, Polg2, Ppl, Ppp2r2a, Prelid2, Prlr, Prom1,
Prxl2a, Psat1, Psmc6, Ptdss2, Ptgis, Ptprc, Pttg1, Pycard, Rabep2, Rap1gap, Rasgrp2, Rbl1, Rbp7, Rcan2, Rcn2, Rdh5, Rdx, Rgs3, Rhoc, Rhoh, Ripk2, Rmdn2, Rnd3, Rreb1, Rsad2,
RT1-CE16, RT1-CE5, Rt1-ec2, RT1-S3, RT1-T24-4, Rtn4, Samd9l2, Scaper, Scn1b, Sdr42e1, Sds, Sdsl, Serpina7, Serpine2, Sh3bgrl2, Slc16a10, Slc1a6, Slc25a15, Slc25a32, Slc28a2, Ca1, Slc44a4, Slc6a6, Slc6a9, Slco1a6,
Slco1b2, Slfn3, Slfn5, Smad3, Smim22, Sowahb, Sox4, Spin2b, Spink1, Spmip11, Spry2, Sqor, Srd5a1, Sri, SSU2, Stac3, Stard13, Stat3, Stk24, Suclg2, Sult2a6, Taf3, Tbc1d31, Tbc1d9, Tbl1xr1,
Tead1, Thoc5, Thrsp, Timm8a1, Tle3, Tlr4, Tmem150c, Tmem164, Tmem268, Tmem47, Tmpo, Tmtc1, Tnfaip8, Tom1l1, Tox3, Traf3ip2, Trib3, TRIM34B, Tspan3, Tspo, Uba7, Ube2g2, Ugdh, Ugp2, Ugt2b1,
Ugt2b34, Ugt2b34l1, Uri1, Usp18, Vcf2, Vegfb, Vxn, Wdr89, Xiap, Zfp189, Zfp354a, Zfp385b, Zfp423, Zfp455l1, Zfp467, Zfp618, Zfp68, Zfp758, Zfp874b, Zmym4, Znrf1, Znrf3, Zxdb
